Organism: Homo sapiens
Source: Enrichr library Disease Perturbations from GEO
Set type: genes differentially expressed in disease samples or models against controls
Resource: http://www.ncbi.nlm.nih.gov/geo/

Up-regulated or higher (300):
A2M, AADAC, ADAM12, ADAMTS12, ADGRD1, AFAP1, AFF3, AMIGO2, ANKRD1, ANKRD6, APBB1IP, ARHGEF3, ARL4C, ARMC9, ARSG, ASB1, ATP8B1, B4GALT6, BAALC, BACE2, BCHE, BMP2, C3orf70, C8orf34, CADM1,
CALB2, CBLB, CBS, CCL13, CCL20, CCL7, CCN2, CCND2, CD36, CD55, CDH11, CDO1, CELSR1, CEMIP, CFD, CFI, CGA, CHRNA1, CHST15, CITED2, CLDN1, CNIH3, COL10A1, COL15A1, COMP,
CORIN, COXFA4L3, CPE, CPEB4, CRACD, CRACR2A, CRISPLD1, CRLF1, CSGALNACT1, CSTA, CTHRC1, CXCL14, CXCL8, CYP1B1, CYP4V2, DACT1, DDX3Y, DHRS9, DNAJB9, DNAJC15, DNER, DOCK8, DPP4, DSG2, DSP,
EGR3, EIF1AY, EMB, EPB41L3, EPHA5, EPHB1, ESM1, F11R, FAM13B, FAM167A, FAM171A1, FAM20A, FAM228A, FAM43A, FGD4, FGF1, FGL2, FKBP11, FLRT2, FMN2, FMOD, FN1, FNBP1L, FNDC1, FOXD1,
FSTL3, FUCA1, FZD8, G0S2, GATA6, GCH1, GDF10, GDPD1, GPAM, GPC4, GPR37, GREM1, GRIK2, GSAP, GSTT1, H1-0, HDAC9, HECW2, HEPH, HERPUD1, HES1, HHAT, HOXA3, HSD11B1, HSPA5,
HTR2A, ICAM1, IGDCC4, IGFBP3, IGFBP5, IL17RD, IL1B, IL24, IL33, IL6, INHBA, IRS2, IRX3, ITGB1BP1, ITGBL1, KCND2, KCNJ2, KCNK1, KCNK6, KDM5D, KIAA1217, KIAA1549L, KIF21A, KISS1, KLF5,
KRT19, KRT34, KRTAP1-5, KSR1, LACC1, LAMA1, LCE3D, LIF, LINC00674, LOC100506718, LOC100507039, LOC101928231, LOC153577, LOC285812, LOX, LRIG1, LRP8, LRRC2, LRRN4CL, LYPD1, MAF, MAFF, MALL, MEDAG, MEGF6,
MFAP3L, MFAP5, MFGE8, MGP, MICOS10, MN1, MYO1D, NALCN, NAP1L3, NDN, NEGR1, NKD2, NLGN4Y, NPTX1, NR3C2, NREP, NTM, NTN4, NUAK1, OLR1, OR7E47P, OXTR, PABPC4L, PCDH10, PCDHB14,
PCDHB3, PDGFA, PF4V1, PGAP4, PLA2G4A, PLAT, PLPP4, PLPPR4, PLXNA2, PNMA8A, PNPLA3, PODXL, PPP1R14A, PPP1R14C, PRL, PROSER2, PTGDS, PTGFRN, PTGS2, PTHLH, PTPN22, PTPRB, PTPRR, QPCT, RAMP1,
RBM26-AS1, RBP1, RELN, REN, RIPOR3, RNF128, RPL27A, RPS4Y1, SAMD3, SCD5, SCG5, SERPINB2, SERPINB9, SERTAD4, SERTAD4-AS1, SFRP1, SFRP4, SH3BP4, SH3BP5, SHC3, SHISA2, SHROOM2, SLC16A6, SLC20A1, SLC22A15,
SLC22A4, SLC39A8, SLC7A5, SLITRK4, SNTB1, SOCS2-AS1, SORCS2, SORL1, SPINT2, SPP1, SRGN, ST6GALNAC5, STATH, STC2, STEAP1, STEAP2, STK26, SULF1, SUSD5, SYNDIG1, SYT1, TACSTD2, TAF13, TENM3, TENT5C,
TGM2, THBD, THBS1, TLR4, TMEFF2, TMEM132B, TMEM154, TMEM169, TMEM171, TMEM200A, TMEM52B, TNFSF4, TNFSF9, TOB1, TRIM58, TTTY15, TXLNGY, UGCG, USP9Y, UTP25, VDR, WLS, ZFY, ZNF281, ZPLD1

Down-regulated or lower (300):
ABCG1, ABCG2, ACKR3, ACTA2, ACTC1, ADAMTS5, ADGRG6, ADIRF, AJAP1, AKR1C1, AKR1C2, AKR1C3, AMPH, ANGPTL2, ANKRD37, ANLN, ANO3, ANO4, APOC1, ARHGAP11A, ARHGAP19, ARHGAP20, ARHGAP28, ARHGAP6, ASPM,
ATP8A1, AURKA, B3GNT5, BIRC5, BMP4, BNC1, BORA, BUB1, C1R, C5, CADPS, CAMK4, CARD16, CCDC102B, CCNA2, CCNB1, CCNB2, CDC25C, CDCA3, CDCA8, CDK1, CDKN3, CENPA, CENPE, CENPF,
CENPW, CEP55, CEP70, CES1, CHRDL1, CKAP2, CKAP2L, CKS1B, CLDN23, CLEC3B, CLU, COL14A1, COL4A5, COLEC10, CREB5, CRYBG1, CRYZ, CXCL12, CYTL1, DEMA1, DEPDC1, DEPDC1B, DIAPH3, DLX2, EPR1,
ERAP2, EREG, EYA4, F2RL2, FAM13A, FAM162B, FANCD2, FGF18, FIRRM, FKBP1A, FKBP5, FLRT3, FOXF2, FOXM1, GALM, GAS2L3, GAS6-AS1, GBP2, GPR137C, GPR85, GTSE1, GUCY1B1, HACD4, HERC3, HEY1,
HGF, HILPDA, HJURP, HLA-DMB, HMGB2, HMMR, HNMT, HOPX, HSD17B1, HTATSF1P2, IFI16, IFI44, IFIT1, IFIT2, IL18R1, IL6ST, IL7, IL7R, IMPA2, IQGAP2, ISL2, ITGB3BP, JAK2, KANK4, KANSL1-AS1,
KBTBD6, KBTBD7, KCNE4, KDM3A, KIF11, KIF14, KIF15, KIF18A, KIF18B, KIF20A, KIF23, KIF2C, KIF4A, KIT, KLHL41, KNL1, KNSTRN, KYNU, LDB2, LIMCH1, LIN7A, LINC00960, LMNB1, LOC100506100, LOC100506831,
LOC100506870, LOC100509621, LOC645722, LOC730101, LOXL1-AS1, LPAR6, LXN, MAB21L1, MAD2L1, MAOA, MAP2, MASP1, MATN2, MATN3, MCTP1, MEIS2, MIR155HG, MKI67, MME, MND1, MXRA5, MYOCD, NBPF1, NBPF3, NCKAP5,
NDC80, NDNF, NDP, NEIL3, NEK2, NEURL1B, NFIB, NUF2, NUSAP1, OASL, OIP5, OLFML1, PAQR5, PARPBP, PBK, PCDH18, PCDHB7, PCOLCE, PDK1, PDK4, PDPN, PENK, PIEZO2, PIR, PLA2G5,
PLK2, PLK4, PLN, PLPP1, PLXNC1, PRC1, PRKAA2, PRKAR2B, PROCR, PRR11, PRSS12, PRSS35, PRUNE2, PSG1, PSG9, PSMB9, PSRC1, PTGER2, PTN, PTTG1, PYGL, RAB38, RAD51B, RAD54B, RALGPS2,
RARRES1, RASGRP3, RASL12, RGS1, RGS17, RGS5, RHOU, RNF182, ROBO2, RPA3, RUNX2, SACK1D, SAMD11, SBSN, SCARA3, SCLT1, SCN3A, SCN4B, SECTM1, SELENBP1, SESN3, SGO2, SHANK2, SHOX2, SIRAL2,
SLC24A3, SLC35F3, SLC38A4, SLC40A1, SLITRK6, SMAD6, SMC4, SNCAIP, SOX6, SPAG5, SPC24, SPC25, SPTLC3, SST, SSX2IP, ST6GALNAC3, SYNPO2, SYTL2, SYTL5, TACC3, TAGLN3, TBXAS1, TEDAR, THRB, TIPE1,
TJP2, TMEM176B, TMOD1, TMSB15A, TMT1A, TOP2A, TOX2, TP53I11, TP53TG1, TPX2, TRPA1, TRPC6, TSLP, TSPAN12, TTF2, TTK, TXNIP, UBE2C, UNC5C, VAT1L, VCAM1, VWA5A, XIST, ZNF273, ZNF608

Gene set: idiopathic pulmonary fibrosis DOID-0050156 human GSE44723 sample 851
Study: GSE44723
